Organism: Homo sapiens
Source: Harmonizome dataset LINCS L1000 CMAP Chemical Perturbation Consensus Signatures
Set type: small molecule perturbation
Association: gene-small molecule associations by differential expression of gene following small molecule perturbation
Measurement: gene expression by L1000 assay

Increased expression (75):
- FGFR2 (fibroblast growth factor receptor 2)
- PSMD4 (proteasome 26S subunit ubiquitin receptor, non-ATPase 4)
- P2RY10 (P2Y receptor family member 10)
- TAS2R7 (taste 2 receptor member 7)
- MCM6 (minichromosome maintenance complex component 6)
- RPS4Y1 (ribosomal protein S4 Y-linked 1)
- PRKY (protein kinase Y-linked (pseudogene))
- EMX2 (empty spiracles homeobox 2)
- SH2D3C (SH2 domain containing 3C)
- SIDT1 (SID1 transmembrane family member 1)
- RPA4 (replication protein A4)
- BMP7 (bone morphogenetic protein 7)
- SPEN (spen family transcriptional repressor)
- SLC15A2 (solute carrier family 15 member 2)
- SLC25A38 (solute carrier family 25 member 38)
- NLGN4Y (neuroligin 4 Y-linked)
- NDUFC1 (NADH:ubiquinone oxidoreductase subunit C1)
- FAM30A (family with sequence similarity 30 member A)
- RRAGB (Ras related GTP binding B)
- GRIK1 (glutamate ionotropic receptor kainate type subunit 1)
- LTA (lymphotoxin alpha)
- EIF1AY (eukaryotic translation initiation factor 1A Y-linked)
- RAB11FIP2 (RAB11 family interacting protein 2)
- RPL17 (ribosomal protein L17)
- TGM4 (transglutaminase 4)
- NPHP1 (nephrocystin 1)
- CLIC2 (CLIC family member 2)
- CDC42 (cell division cycle 42)
- RPS5 (ribosomal protein S5)
- MC2R (melanocortin 2 receptor)
- DSCR4 (Down syndrome critical region 4)
- CLCA3P (chloride channel accessory 3, pseudogene)
- TLR7 (toll like receptor 7)
- ELP1 (elongator acetyltransferase complex subunit 1)
- HOMER2 (homer scaffold protein 2)
- AGTR2 (angiotensin II receptor type 2)
- WDR33 (WD repeat domain 33)
- ACSS3 (acyl-CoA synthetase short chain family member 3)
- RPL29 (ribosomal protein L29)
- ZFY (zinc finger protein Y-linked)
- TNFRSF11A (TNF receptor superfamily member 11a)
- IL12RB2 (interleukin 12 receptor subunit beta 2)
- HERC3 (HECT and RLD domain containing E3 ubiquitin protein ligase 3)
- IL15RA (interleukin 15 receptor subunit alpha)
- KDM5D (lysine demethylase 5D)
- PIP5K1B (phosphatidylinositol-4-phosphate 5-kinase type 1 beta)
- ADGRV1 (adhesion G protein-coupled receptor V1)
- NQO2 (N-ribosyldihydronicotinamide:quinone dehydrogenase 2)
- EAF2 (ELL associated factor 2)
- RPL22 (ribosomal protein L22)
- CYP7B1 (cytochrome P450 family 7 subfamily B member 1)
- ANO2 (anoctamin 2)
- UTS2 (urotensin 2)
- VDAC1 (voltage dependent anion channel 1)
- KRTAP1-3 (keratin associated protein 1-3)
- PRDM10 (PR/SET domain 10)
- TMEM8B (transmembrane protein 8B)
- EBI3 (Epstein-Barr virus induced 3)
- ATXN1 (ataxin 1)
- RSF1 (remodeling and spacing factor 1)
- KIAA0753 (KIAA0753)
- DDX3Y (DEAD-box helicase 3 Y-linked)
- NOP53 (NOP53 ribosome biogenesis factor)
- RPL12 (ribosomal protein L12)
- IL10 (interleukin 10)
- CABP5 (calcium binding protein 5)
- ITGB1BP2 (integrin subunit beta 1 binding protein 2)
- TTC33 (tetratricopeptide repeat domain 33)
- USP9Y (ubiquitin specific peptidase 9 Y-linked)
- EXO5 (exonuclease 5)
- SH3BP5 (SH3 domain binding protein 5)
- IFNA5 (interferon alpha 5)
- REV3L (REV3 like, DNA directed polymerase zeta catalytic subunit)
- STX6 (syntaxin 6)
- GNA14 (G protein subunit alpha 14)

Decreased expression (58):
MAP4K4, PLK1, SLC35B1, GNAI1, MT2A, HK3, PRAMEF12, TRO, SCTR, CTRC, CELA2A, SLC28A3, CCNH, EIF4G1, KLK14, CELA3A, POLR1C, GHRH, ASPHD1, MAPKAPK3, P2RX7, ADNP2, RAPGEF3, ITGB1, CCNE2,
MOG, ATMIN, CRTAP, PLAAT3, CELA2B, NR2F6, FRS3, RIMS1, GABRA3, SLC52A1, DYRK1B, ZFYVE16, OGT, CELA3B, DUSP3, EMC7, DSCAM, MEGF9, UBASH3A, C1QL1, TBC1D2, ADCY8, CPA1, PRRG1, LAMP1,
MTHFR, ERGIC2, EMILIN2, ADGRF1, SPINK1, SCG5, MTSS1, CPNE7

Gene list: BRD-K57286317
